LJP005 BT20 3H-tozasertib-0.37
Homo sapiens, Enrichr library LINCS L1000 Chem Pert

Set type: genes differentially expressed after treatment with a drug or compound
Resource: https://clue.io/

Up-regulated or higher (18):
- HOXC6 (homeobox C6)
- ADGRF5 (adhesion G protein-coupled receptor F5)
- ARG2 (arginase 2)
- CD81 (CD81 molecule)
- CMAHP (cytidine monophospho-N-acetylneuraminic acid hydroxylase, pseudogene)
- COL2A1 (collagen type II alpha 1 chain)
- STC2 (stanniocalcin 2)
- GNG11 (G protein subunit gamma 11)
- CRYAB (crystallin alpha B)
- ACAT1 (acetyl-CoA acetyltransferase 1)
- IMPA2 (inositol monophosphatase 2)
- ALDH1A1 (aldehyde dehydrogenase 1 family member A1)
- DLC1 (DLC1 Rho GTPase activating protein)
- NAP1L1 (nucleosome assembly protein 1 like 1)
- CRTAP (cartilage associated protein)
- LGALS3 (galectin 3)
- CYB5A (cytochrome b5 type A)
- CIT (citron rho-interacting serine/threonine kinase)

Down-regulated or lower (16):
OLFM4, SLC39A4, EGR3, SLC38A1, SULF1, CD47, COG2, CKAP4, SNAP25, CCNE2, CREB1, SPEN, FABP1, PLAT, CYBA, SLPI
